Gene set: RND2
Organism: Homo sapiens
Source: Harmonizome dataset CM4AI KOLF21J CRISPRi Gene Perturbation Atlas
Set type: gene perturbation
Association: gene-gene perturbation associations by differential expression of gene A following perturbation of gene B
Measurement: gene expression by RNA-seq
Rho family GTPase 2. This gene encodes a member of the Rho GTPase family, whose members play a key role in the regulation of actin cytoskeleton organization in response to extracellular growth factors. This particular family member has been implicated in the regulation of neuronal morphology and endosomal trafficking. The gene localizes to chromosome 17 and is the centromeric neighbor of the breast-ovarian cancer susceptibility gene BRCA1. [provided by RefSeq, Jul 2008] (NCBI Entrez Gene Database, 8153)

Increased expression (223):
ZNF436, BSND, CABP4, PCDHB6, GRXCR2, EPB42, PROB1, AADACL3, PAX8, TUBB8, ADGRE3, CDH5, CDH6, FAM3D, TBX21, SLC22A14, ACR, BAD, TAS2R5, NTRK2, PLEKHG7, COL20A1, SLC30A2, MUSK, TRIM77,
CSNK2A3, TPPP, ITIH2, LVRN, HIC1, LHX1, PCDHGA11, BTBD19, ZC2HC1B, BFSP2, MUC22, GPR101, C11orf87, PTGFR, C2orf80, LCN15, UBA7, KCNE2, PRSS36, SPATA22, S100A1, LKAAEAR1, FAM90A11, NDUFAF8, FREY1,
CCDC198, EIF2S3B, C3AR1, YIPF7, BZW1, SRGN, ADRB1, GARIN1A, CLEC20A, GLYATL1B, DRC5, SPATA31H1, WASL-DT, NOTCH2NLB, C1orf232, ZNF593OS, CALHM4, OR52P1, MYMK, FCMR, TBX10, SYT15, AWAT1, TLR8, SCRT1,
CACNA1S, MSX2, ACTA1, TNFRSF19, TMIE, GGT6, TBX5, CDSN, ATP2B3, CNGA3, PNPLA1, PABPC1L2B, PGRMC1, C9, TACR2, SBSN, AASDHPPT, MS4A13, KLHL33, PASD1, RAP1A, CTBP1, ACADSB, RPS23, PCDHGA4,
P2RY13, LYL1, ISL1, IL1A, PPP1R14D, EMILIN1, SERINC4, DEFB4A, CNTF, PLRG1, RGS13, OR56A4, OPRK1, POF1B, AQP9, MAP3K19, CAMK2A, BPIFB1, RNF128, C8orf89, ESPNL, CASQ1, HPGDS, ETV3L, WNT2,
CLEC18A, NPY2R, MB, UPK1B, SIDT1, LY6G6D, EEF1A1, KIAA1210, TBX1, SPEF1, RAD54L, SLC4A1, TPPP3, GPR61, BCL2L15, MOS, CYP2D6, CHST5, NPPA, MT1X, OR1B1, ACSM1, ACSM4, CIB3, TRPM5,
LAMP5, SLC7A4, NTSR2, WDFY4, GCM2, GPBAR1, C5AR2, FOXP3, ST18, SCGB1A1, ICA1L, APOF, BANF2, IL17D, POPDC2, LHB, GABRD, OR10G8, KCNC2, KIF19, CSPG4, FABP5, DDX4, CLDN23, IL10RA,
FOXN4, FAM193A, TMEM233, MAP2K1, FOSL1, TSPAN16, UTS2R, PLA2G2C, EIF2B5, CCDC86, PSMG1, SUPT7L, ZNF682, SERBP1, THAP6, FLAD1, ZNF234, MRPL1, RPS13, XDH, DPP7, TMTC2, UBE2T, DNAJC1, ATF6B,
TRIQK, ZNF670, NDUFA8, PRR12, VAMP4, PFDN4, CRYZ, GTPBP4, SCAPER, NIPAL2, GPR156, MYNN, THAP4, NACA, TMEM258, PPP4C, HSP90AB1, STX10, SRSF6, GRK7, RPL12, FSD2, ERH

Decreased expression (119):
- GALNTL6 (polypeptide N-acetylgalactosaminyltransferase like 6)
- ATAD3A (ATPase family AAA domain containing 3A)
- SLC2A14 (solute carrier family 2 member 14)
- ULK1 (unc-51 like autophagy activating kinase 1)
- COPG2 (coat protein complex I subunit gamma 2)
- MEX3B (mex-3 RNA binding family member B)
- KCNH4 (potassium voltage-gated channel subfamily H member 4)
- SLC35C1 (solute carrier family 35 member C1)
- GALNT12 (polypeptide N-acetylgalactosaminyltransferase 12)
- GABRQ (gamma-aminobutyric acid type A receptor subunit theta)
- ACTA2 (actin alpha 2, smooth muscle)
- MRO (maestro)
- SHISAL2A (shisa like 2A)
- RND2 (Rho family GTPase 2)
- ALDH1A2 (aldehyde dehydrogenase 1 family member A2)
- TMEM121B (transmembrane protein 121B)
- DPY19L3 (dpy-19 like C-mannosyltransferase 3)
- SKIC2 (SKI2 subunit of superkiller complex)
- MTR (5-methyltetrahydrofolate-homocysteine methyltransferase)
- CPXM1 (carboxypeptidase X, M14 family member 1)
- NAALAD2 (N-acetylated alpha-linked acidic dipeptidase 2)
- CPB2 (carboxypeptidase B2)
- IFI6 (interferon alpha inducible protein 6)
- GMFG (glia maturation factor gamma)
- NOP9 (NOP9 nucleolar protein)
- SDK2 (sidekick cell adhesion molecule 2)
- MYL3 (myosin light chain 3)
- PRSS21 (serine protease 21)
- OTX1 (orthodenticle homeobox 1)
- SPINT4 (serine peptidase inhibitor, Kunitz type 4)
- ASMT (acetylserotonin O-methyltransferase)
- TNFAIP3 (TNF alpha induced protein 3)
- ERVFRD-1 (endogenous retrovirus group FRD member 1, envelope)
- AXDND1 (axonemal dynein light chain domain containing 1)
- FLT3LG (fms related receptor tyrosine kinase 3 ligand)
- MOCOS (molybdenum cofactor sulfurase)
- CFAP100 (cilia and flagella associated protein 100)
- ADGRG3 (adhesion G protein-coupled receptor G3)
- UBE2L5 (ubiquitin conjugating enzyme E2 L5)
- LY6L (lymphocyte antigen 6 family member L)
- POMC (proopiomelanocortin)
- LOC124900192 (uncharacterized LOC124900192)
- SLC23A3 (solute carrier family 23 member 3)
- MFAP4 (microfibril associated protein 4)
- MBLAC1 (metallo-beta-lactamase domain containing 1)
- ZFP57 (ZFP57 zinc finger protein)
- SLC46A2 (solute carrier family 46 member 2)
- MEP1B (meprin A subunit beta)
- ATP13A1 (ATPase 13A1)
- FOXD1 (forkhead box D1)
- SPEGNB (SPEG neighbor)
- TEX29 (testis expressed 29)
- WBP2NL (WBP2 N-terminal like)
- CSNK1G2 (casein kinase 1 gamma 2)
- CLDN34 (claudin 34)
- HCRT (hypocretin neuropeptide precursor)
- CXCR4 (C-X-C motif chemokine receptor 4)
- IL40 (interleukin 40)
- CXCR5 (C-X-C motif chemokine receptor 5)
- TMEM204 (transmembrane protein 204)
- CDH17 (cadherin 17)
- ADAP1 (ArfGAP with dual PH domains 1)
- CNR2 (cannabinoid receptor 2)
- MMP3 (matrix metallopeptidase 3)
- MPZL2 (myelin protein zero like 2)
- OXER1 (oxoeicosanoid receptor 1)
- AMDHD1 (amidohydrolase domain containing 1)
- TMPRSS15 (transmembrane serine protease 15)
- CLNK (cytokine dependent hematopoietic cell linker)
- ADAM20 (ADAM metallopeptidase domain 20)
- NUDT9 (nudix hydrolase 9)
- RABGEF1 (RAB guanine nucleotide exchange factor 1)
- KANSL2 (KAT8 regulatory NSL complex subunit 2)
- CDR2 (cerebellar degeneration related protein 2)
- PAGR1 (PAXIP1 associated glutamate rich protein 1)
- NCOA4 (nuclear receptor coactivator 4)
- ITSN1 (intersectin 1)
- IKZF2 (IKAROS family zinc finger 2)
- RCOR2 (REST corepressor 2)
- ARHGAP31 (Rho GTPase activating protein 31)
- MLLT1 (MLLT1 super elongation complex subunit)
- CNRIP1 (cannabinoid receptor interacting protein 1)
- BATF3 (basic leucine zipper ATF-like transcription factor 3)
- RAD51B (RAD51 paralog B)
- SYBU (syntabulin)
- CLPSL1 (colipase like 1)
- AOAH (acyloxyacyl hydrolase)
- TOX2 (TOX high mobility group box family member 2)
- PRR14L (proline rich 14 like)
- AP2S1 (adaptor related protein complex 2 subunit sigma 1)
- METAP1 (methionyl aminopeptidase 1)
- ZSCAN12 (zinc finger and SCAN domain containing 12)
- KIFBP (kinesin family binding protein)
- ZBTB26 (zinc finger and BTB domain containing 26)
- ZNF574 (zinc finger protein 574)
- ITSN2 (intersectin 2)
- METTL24 (methyltransferase like 24)
- WNT5A (Wnt family member 5A)
- INSYN2A (inhibitory synaptic factor 2A)
- DUSP23 (dual specificity phosphatase 23)
- IQCJ (IQ motif containing J)
- IDI1 (isopentenyl-diphosphate delta isomerase 1)
- STK36 (serine/threonine kinase 36)
- MRPL12 (mitochondrial ribosomal protein L12)
- STS (steroid sulfatase)
- PARP12 (poly(ADP-ribose) polymerase family member 12)
- FBXW8 (F-box and WD repeat domain containing 8)
- AURKA (aurora kinase A)
- HLA-C (major histocompatibility complex, class I, C)
- ALKBH1 (alkB homolog 1, histone H2A dioxygenase)
- SAP30L (SAP30 like)
- STAC2 (SH3 and cysteine rich domain 2)
- NAT1 (N-acetyltransferase 1)
- HS6ST2 (heparan sulfate 6-O-sulfotransferase 2)
- TACR3 (tachykinin receptor 3)
- ACAP2 (ArfGAP with coiled-coil, ankyrin repeat and PH domains 2)
- SPINK8 (serine peptidase inhibitor Kazal type 8 (putative))
- NAA35 (N-alpha-acetyltransferase 35, NatC auxiliary subunit)
- MORN1 (MORN repeat containing 1)
